Organism: Homo sapiens
Source: Enrichr library LINCS L1000 Chem Pert
Set type: genes differentially expressed after treatment with a drug or compound
Resource: https://clue.io/

Up-regulated or higher (47):
- AKR1B10 (aldo-keto reductase family 1 member B10)
- LAMP3 (lysosome associated membrane protein 3)
- GMPR (guanosine monophosphate reductase)
- CTSL (cathepsin L)
- HMOX1 (heme oxygenase 1)
- SASH1 (SAM and SH3 domain containing 1)
- SPP1 (secreted phosphoprotein 1)
- FUCA1 (alpha-L-fucosidase 1)
- IFI27 (interferon alpha inducible protein 27)
- NPL (N-acetylneuraminate pyruvate lyase)
- RBKS (ribokinase)
- TUBB2A (tubulin beta 2A class IIa)
- GCLM (glutamate-cysteine ligase modifier subunit)
- CADM1 (cell adhesion molecule 1)
- AHCYL1 (adenosylhomocysteinase like 1)
- MBP (myelin basic protein)
- KCTD5 (potassium channel tetramerization domain containing 5)
- GAS6 (growth arrest specific 6)
- PRDX1 (peroxiredoxin 1)
- CAPN2 (calpain 2)
- MAP1B (microtubule associated protein 1B)
- GALC (galactosylceramidase)
- SERPINI1 (serpin family I member 1)
- SLC7A11 (solute carrier family 7 member 11)
- MLLT11 (MLLT11 transcription factor 7 cofactor)
- SERPINB6 (serpin family B member 6)
- NR1H2 (nuclear receptor subfamily 1 group H member 2)
- KLK11 (kallikrein related peptidase 11)
- MAOA (monoamine oxidase A)
- TRAM2 (translocation associated membrane protein 2)
- UCHL1 (ubiquitin C-terminal hydrolase L1)
- PIR (pirin)
- ADGRG6 (adhesion G protein-coupled receptor G6)
- COL6A2 (collagen type VI alpha 2 chain)
- PMP22 (peripheral myelin protein 22)
- UGDH (UDP-glucose 6-dehydrogenase)
- SPRR3 (small proline rich protein 3)
- EPHX1 (epoxide hydrolase 1)
- BAG3 (BAG cochaperone 3)
- CD9 (CD9 molecule)
- TXNRD1 (thioredoxin reductase 1)
- PHACTR2 (phosphatase and actin regulator 2)
- ALDH3A1 (aldehyde dehydrogenase 3 family member A1)
- CA2 (carbonic anhydrase 2)
- COL6A1 (collagen type VI alpha 1 chain)
- FOSL1 (FOS like 1, AP-1 transcription factor subunit)
- SQSTM1 (sequestosome 1)

Down-regulated or lower (62):
COL3A1, LGALS3BP, PNMA2, UFM1, AMFR, TRIM22, OAS1, NR2F2, SOD2, FAR2, VDAC1, SULF1, PLAT, MANSC1, DKK3, LUM, NPIPB3, IFITM3, MUC16, DPYSL2, AHCY, TF, TFAP2B, CCN3, THBS2,
PGGHG, POSTN, MUC1, TESC, LRRC17, SEMA3C, N4BP2L2, RPL37A, IRS2, SPDEF, RARRES1, KRT17, RSRP1, PTGES, STC2, CXCL2, ADIRF, DDIT4, SHB, IFITM1, SLC37A4, ROBO1, CD58, CAPN1, IGFBP3,
IPO5, MAP3K8, MSL1, ANKRD10, IFITM2, SCD5, CCL20, MYLK, MDK, NR2F1, C3, NNMT

Set: LJP005 HCC515 24H-withaferin-a-1.11
